Organism: Homo sapiens
Source: Enrichr library LINCS L1000 Chem Pert Consensus Sigs
Set type: genes differentially expressed after treatment with a drug or compound
Resource: https://maayanlab.cloud/sigcom-lincs/#/Download

Up-regulated or higher (242):
ADCY2, ADCY9, ADD2, ADGRG6, ADM, ADRB2, AGFG1, AGT, AHNAK, ALDH1A1, ALOX5, ALOX5AP, ANPEP, AQP3, ARHGDIB, ARHGEF28, ARL4C, ATF5, ATXN1, AZGP1, AZU1, B3GNT2, BASP1, BTK, CAPN2,
CCL5, CCNA2, CCR2, CD70, CDK6, CDK7, CHD7, CHMP4A, CHST2, CLC, COBL, CPA3, CRHBP, CRLF1, CTSH, CTSZ, CXCR4, DCK, DDX21, DGKD, DLK1, DLX2, EDEM3, EFEMP1, EFHD1,
EFNA1, EFNB3, ELANE, EML3, EMP3, ENC1, EVI5, FAM117A, FAM171A1, FBN2, FCER1A, FCN1, FGFR3, FIG4, FKBP10, FKBP1B, GABBR1, GALC, GALNT3, GATM, GPM6A, GRAMD1C, GSTA1, GTF2A2, GTPBP4,
HBD, HEBP2, HGSNAT, HMBS, HMG20B, HOMER3, HS2ST1, ID4, IDH2, IKBKE, IL10RA, IL13RA1, IL32, IMPA2, IRF8, ITGB1BP1, KAZN, KCNN2, KLK11, KRT23, LAMP5, LEPR, LGALS1, LGALS2, LMNB2,
LPAR6, LTF, LYPD3, LYZ, MAMLD1, MAP3K5, MCUB, MEX3D, MOK, MRPL33, MS4A3, MT1M, MTMR11, MYB, MYBL1, NCAM1, NDUFS3, NEK2, NHERF1, NLRP3, NMT2, NNMT, NOP10, NOTCH2, NPTX2,
NRGN, NSG1, NSMF, NT5DC2, NUDT11, NXN, OGFRL1, OPN3, P3H2, PACSIN3, PALM, PDCD4, PDE10A, PDE4A, PDGFC, PDSS1, PEG3, PENK, PGC, PHKA1, PIM1, PLAC8, PLIN2, PLK1, PLK2,
POLE2, PPOX, PPP1R3C, PPP2R3A, PRG2, PRKCA, PRKCB, PROM1, PRSS21, PRTN3, PSTPIP2, PTK2B, PTPRE, PXDC1, QSOX1, RAB4A, RBP1, RBX1, REC8, RGCC, RGS10, RGS2, RHOBTB1, RIN2, RIPK2,
RSU1, RTN1, S100A10, S100A6, S100A8, S100P, SAMSN1, SCD5, SERP1, SERPINB2, SERPINE2, SERPINI2, SFRP1, SGK1, SH3BP4, SIK1, SIK3, SIRPA, SLC11A2, SLC22A4, SLC25A14, SLC3A1, SLC5A6, SLN, SORBS2,
SOSTDC1, SOX11, SOX9, SP3, SPOCK2, SPTSSA, SQLE, SST, ST6GAL1, STAR, STAT4, STEAP3, STK26, STMN1, TAF15, TDRD12, TEAD4, TEX2, TGFA, THSD7A, TLE4, TLK2, TM4SF1, TMEM123, TMEM158,
TMEM231, TMEM45A, TNFAIP3, TNFRSF21, TPD52L1, TPPP3, TRPS1, TSPOAP1, TXNDC9, USP13, UVRAG, VAMP8, WEE1, ZBBX, ZFP36L2, ZNF22, ZNF239

Down-regulated or lower (244):
APIP, MECOM, CCT8, MOXD1, DDR2, PLS3, SGCE, CPVL, TUBB2B, MKRN1, GJA1, RBBP8, ATF3, SCGB2A1, AMDHD2, FKBP5, SPARCL1, TTC3, CD163, ZNF160, ZBTB20, MTHFD2, USP18, CFH, DDIT3,
PRDX2, HLF, DST, S100A2, GALNT12, SERPINH1, IFIT5, IVD, TPBG, CLU, ADIRF, SORD, OAS3, ALCAM, AP2B1, XPO7, BHMT2, OASL, FZD6, GMDS, OLFM1, DDIT4, AHCY, DLD, OGDHL,
DCLK1, CYB561, LOX, HMOX1, GDF15, IDO1, ABHD4, CCN3, THBS2, BCAT1, ZNF44, TMEM106B, RBBP4, ASNS, MX1, IGFBP6, AP1S2, ASPN, ALDH5A1, CTH, NPIPB3, LY6E, TERF1, SEMA3C, CLGN,
WDR45, WFDC2, DDX60, PLAT, RRAGD, HERC5, RARRES2, BBX, PALLD, RCN1, PIGP, SSR3, STEAP1, AKR1C3, CTSK, TSPAN3, RNF10, SELENOP, ASS1, SPINK1, CADPS2, TMT1A, IFI27, GGH, PLPP3,
CXADR, UBE3B, SH3GLB2, APOLD1, AKAP12, EIF5A, ZKSCAN1, PDGFD, SPINK5, PHGDH, HERC6, SLC7A11, PTGIS, MDK, AGTR1, HSPA6, HOXA5, EPS8, PNN, HSPD1, TMEM260, TBC1D16, SCNN1A, CHIC2, LGALS3BP,
IFITM1, POPDC3, ADH5, PRPF4, TMPRSS4, SPTBN1, GLUL, RABGAP1, IFI44L, ERAP2, SPRY2, CASP2, FOXJ3, SYT1, SPINK2, IVNS1ABP, RSAD2, RDH11, ZMYND8, ZFPM2, GAA, NPDC1, OAS2, CHAC1, NR1D2,
MARF1, RPS4Y1, STAT2, PODXL, CXCL14, ZNF91, MFAP4, ENPP2, SLIT2, SKAP2, EIF5, ACTA2, ATP6V1D, IGF1, LPAR1, MMP10, CPNE1, CNPY3, DDT, ITM2A, MAB21L1, EIF4EBP1, PLS1, TOX, LAMB3,
SH3BGR, NPTXR, CSRP2, ERBB3, USP9Y, DMTF1, SPATA20, TIMM9, MAGT1, ADH1B, LYPLA1, CEMIP, EPHA3, IFIT3, IGLL1, ZMAT3, HPRT1, EIF2S3, EIF1AY, PCOLCE2, FGFR1, PSAT1, CFI, CRK, TXNRD1,
MID1, PGK1, GPC4, HSP90B1, SOD1, MPHOSPH8, PEBP1, SLC67A1, KDM5D, TCTA, BEX3, NRN1, IFI44, CANX, GPNMB, UBE2G2, IL13RA2, TCEAL9, ALDH1A3, RGS5, PSMD10, GSR, MET, SCML1, MTUS1,
MOAP1, PTN, IFRD1, NUAK1, NTRK2, IFITM2, DLG5, IFI6, ISG15, STT3A, GSN, CTSL, TMEM50B, ENPP1, OAS1, POSTN, SGPL1, IFIT1, NRIP1

Gene list: Tenofovir
